Gene list: CPC020 A549 6H-medroxyprogesterone 17-acetate-10.0
Species: Homo sapiens
Database: Enrichr library LINCS L1000 Chem Pert
Set type: genes differentially expressed after treatment with a drug or compound
Resource: https://clue.io/

Up-regulated or higher (34):
ADH5 ADRA2A ALDH9A1 ALDOA ARFIP1 ARID5B ASB4 AURKA BCAP29 BTBD2 BUB1 C11orf71 CASP6 CCDC144A CCDC59 CCDC7 CLEC1B DSG2 ELAVL4 GLP2R GRM5 IFT81 INPP5B KDM4C LAP3
LGI1 NPAS2 NPY PLS1 PRCP SLC5A6 TRIM13 ZNF451 ZWINT

Down-regulated or lower (40):
- ADAM23 (ADAM metallopeptidase domain 23)
- ADCK2 (aarF domain containing kinase 2)
- AGPAT3 (1-acylglycerol-3-phosphate O-acyltransferase 3)
- AGPAT4 (1-acylglycerol-3-phosphate O-acyltransferase 4)
- AKT1 (AKT serine/threonine kinase 1)
- ANKMY1 (ankyrin repeat and MYND domain containing 1)
- ATP6V0E2 (ATPase H+ transporting V0 subunit e2)
- B4GALT1 (beta-1,4-galactosyltransferase 1)
- BTBD7 (BTB domain containing 7)
- CARMIL1 (capping protein regulator and myosin 1 linker 1)
- CCR6 (C-C motif chemokine receptor 6)
- CD8B (CD8 subunit beta)
- CDHR1 (cadherin related family member 1)
- CMAS (cytidine monophosphate N-acetylneuraminic acid synthetase)
- DDR1 (discoidin domain receptor tyrosine kinase 1)
- ERLIN1 (ER lipid raft associated 1)
- FAM149B1 (family with sequence similarity 149 member B1)
- GP9 (glycoprotein IX platelet)
- GTF2E2 (general transcription factor IIE subunit 2)
- HECA (HECA ribonucleoprotein granule regulator)
- HGF (hepatocyte growth factor)
- IGFBP6 (insulin like growth factor binding protein 6)
- IVD (isovaleryl-CoA dehydrogenase)
- KAZN (kazrin, periplakin interacting protein)
- KCNJ12 (potassium inwardly rectifying channel subfamily J member 12)
- LGR5 (leucine rich repeat containing G protein-coupled receptor 5)
- LYRM1 (LYR motif containing 1)
- NPR2 (natriuretic peptide receptor 2)
- NR0B1 (nuclear receptor subfamily 0 group B member 1)
- NR0B2 (nuclear receptor subfamily 0 group B member 2)
- NR3C1 (nuclear receptor subfamily 3 group C member 1)
- PARP2 (poly(ADP-ribose) polymerase 2)
- PPP2R5D (protein phosphatase 2 regulatory subunit B'delta)
- PPWD1 (peptidylprolyl isomerase domain and WD repeat containing 1)
- RAC2 (Rac family small GTPase 2)
- SH3BP5 (SH3 domain binding protein 5)
- TFDP1 (transcription factor Dp-1)
- TGM4 (transglutaminase 4)
- XBP1 (X-box binding protein 1)
- YME1L1 (YME1 like 1 ATPase)
